# Amiodarone-147 mg/kg in CMC-Rat-Heart-1d

Organism: Rattus norvegicus
Source: Enrichr library DrugMatrix
Set type: genes differentially expressed in rat or human cells and tissues after a compound
Resource: https://ntp.niehs.nih.gov/drugmatrix/

Up-regulated or higher (265):
Samm50, Ip6k1, Gnb3, Kcnk3, Sdcbp, Ldhb, Napa, Popdc2, Dcxr, Sert1, Atp5f1a, Nploc4, Mrpl43, Son, Hrc, Bckdhb, Plaat3, Bag6, Actn2, Hectd1, C17h6orf62-ps1, Tcea3, LOC685548, Suclg1, Slain2,
Fam120a, Pcca, Pnpla2, Bckdk, Pecr, Dock9, Mllt6, Acox1, Bag3, Hadh, Tle5, Hspb8, Canx, Tpm1, Ccl6, Cdv3l1, Hipk2, Tcf4, Ivd, Man1c1, Ddc, Mlycd, Cxxc5, Atp2b1, Zfp36l2,
Rere, Txlnb, Idh3g, Pxmp2, Smpd1, Rmnd5a, Fabp4, Selenbp1, Cox6a2, Acat1, Eif5b-ps1, Sdhb, Chchd3, Ppfibp1, Arfgef1, Epha8, Cdkn1a, Nedd4, Klf4, Ckm, Snx33, Nisch, Tmed2, Ube2b, Scn7a,
Clic2, Serping1, Pfkm, Dlc1, Gja1, Wbp2, Ppp1r3c, Tspan12, Tmem14c, Tgfbr2, Plec, Pdk1, Pln, Ola1, Clpx, Ndufv2, Psmd12, Kat2b, Rhot1, Slc20a2, Cul3, Nf1, Cpt1b, Mdh2, Crat,
Vegfa, Irf2bpl, Bmal1, Prps1, Mccc1, Ccdc141, Arhgap21, Ibsp, Sptbn1, Slc35f5, Clic5, Cpt2, Myh9, Coq10a, Ttn, Cox7b, Uqcrc2, Hibadh, Efr3a, Cd36, Tnnt2, Ddx6, Ccnd2, Dusp2, Fyttd1,
Pts, Man2c1, Mpc1, Ppp3ca, Slc25a30, Mrps9, Lamtor2, Ccng1, Hipk1, Fitm2, Rpl29, Acads, Fmc1, Ivns1abp, Spop, Dlat, Hspb6, Pacsin2, Rbpms2, Amfr, Araf, Ndufa3, Retreg1, Nexn, Kcnt1,
Dsp, Marchf6, Srsf11, Mims1, Slc4a3, Echs1, Etfb, Pdia3, Hadhb, Dnpep, Pyroxd2, Mybpc3, Ptpn11, Selenop, Qki, Aldh6a1, Cept1, Brox, Sorbs1, Dhrs11, Fyco1, Ywhah, Isca1, Herpud1, Scp2,
Smad5, Gpihbp1, Mylk3, Cryab, RT1-Da, Hopx, Jam2, Tacr1, Retsat, Ccdc47, Mfn1, Rgs5, Afg3l2, Chka, Apoo, Ndufb8, Golga4, Cox5a, Pabir1, Fundc1, Med1, Mrfap1, Lamb2, Acss2, Cd74,
Mavs, Pmpca, Ltbp4, Acaa2, Hspa5, Usp14, Cs, Acsl1, Chst10, Tpd52l1, Ndufb5, Tgoln2, Slc38a2, Penk, Slc48a1, Ugp2, Irf9, Ndufb10, Mypn, LOC100910973, Fth1, Scn1b, Rnf10, Hspb7, Gmpr,
Sparcl1, Eif3a, Vegfb, Clu, Hrg, Cox10, Acadm, Ndufs6, Tns1, Mtus1, Glod5, Vdac2, Shank3, Acadl, Nomo1, Kdelr1, Pecam1, Prkar1a, Cpd, Irf7, Slc25a20, Ldb3, Klc1, Cyp2e1, Serf2,
Ramp2, Kcna2, Sod1, Trap1, Pdk2, Rbm39, Akt2, LOC120101643, Mrpl30, Ints13, Decr1, Obscn, Sts, Dennd2b, Coa5

Down-regulated or lower (335):
Abhd8, Hip1r, Micos10, Itpa, Phpt1, Psmc4, Acta1, Get4, Tsen34, Rps8, Ppp2ca, Tmcc2, Col4a5, Hltf, Rnase4, Loxl1, Ppif, Eln, Pfdn1, RGD1565157, Rbm8a, Rpl10, Prph, Adprhl1, Pola2,
Tubb4b, Itga7, Apln, Uap1l1, Cops9, Icam2, Tfrc, Ccn3, Churc1, Mrpl17, Hacd1, Eef1g, Gdi2, Crym, Tspan3, Psma1, S100a16, Mcrip2, Ndufb11, Dstn, Nsun2, Btf3, Rps15, Pitpnb, Wls,
Efnb3, Shmt2, Serpini2, Palm2akap2, Rpl32, Rps10, Postn, S100a4, Arf4, Tmed7, Fam111a, Inhbe, Adamts1, Rps11, Gsta2, Tpm2, Slc4a1ap, Usp28, Depp1, Txnip, Usp5, Lage3, Fhl1, Gnb1, Vim,
Gask1b, Btg2, Psmd3, Nap1l4, Itm2c, Tmem256, Fads3, Coq7, Stat3, Alas2, Hspe1, Hmga2, Ldhal1, Prdx1, Akr1a1, Tceal9, Timm23, Rps17, Atp5mc1, Hnrnpm, Mfge8, Timm17a, Myh11, Tln2, Tbca,
Per1, Crtap, Tppp3, Sf3b2, Abi1, Sub1, Hprt1, Asic3, Ndufa10l1, Psma2, Dynll1, Cltc, Tgm2, Tubb5, Nlgn2, Srsf5, Ghdc, Nnt, Tspan9, Rpl23, Plekha1, Fhl2, Lamp1, Mrps5, Pccb,
Rheb, Plod2, Inha, Katnbl1, Copz1, Sar1b, Hspb3, Selenow, Wdr83os, Rpl39, Smad4, Hmgn1, Pgam1, Fgl2, Snx3, Ndufs7, Dst, Ppa1, Gpx3, Pgap6, Naxe, Tuba1b, Hnrnpf, Mmp2, Lypla2,
Pnrc1, Id3, Mcee, Snrnp27, Itgb1bp2, Rack1, Cox14, Fem1b, Nrep, LOC100125365, Rtl8a, Pacc1, Csrp3, Cavin3, Csde1, Calm2, Rpl12, Rab5if, Mrpl15, Tagln, Zeb1, Podxl, Puf60, Taldo1, Adam15,
Eva1b, Zfand6, Ccn2, Khk, Pcbp1, Sh3bgr, Tpm4, Tmem50a, Lmcd1, Bzw2, Lsm5, Dcn, RGD1561181, Tomm22, Myl3, Bri3, Ppp1r14c, Shb, Txn1, Rhoc, Ybx1, Tceal8, Ctbp1, Cfl1, Mrps25,
Ift43, Timm21, Baat, Stmn1, Hk1, Grpel1, Psmd6, Igfbp5, Pcolce, Casq1, Atp1b1, Ppp2r1b, Rpl10a, Ipo13, Oxa1l, Atp5pb, Asb8, Atp6ap2, Ndufaf8, Cd48, Mgp, Anxa1, Col4a1, Paqr6, Cavin2,
Aoc3, Tnfrsf12a, Msrb1, Uqcc2, Map4k3, Arid2, Mrps7, Lamtor1, Bsg, Fkbp1a, Ehd4, Timm13, Mrpl45, Clns1a, Pdlim3, Adsl, Ehd2, Papolb, Atp5mc3, Tagln2, Chordc1, Minpp1, Phb2, Alox15, Rpl6,
Psme1, Rangrf, Trappc5, Alas1, Pmvk, Ldha, Gadd45a, Bhlhe41, Psmg1, Rarres2, Timm10, Prpsap2, Rpsa, Rbis, Pklr, Gfm1, Pnrc2, Anp32e, Col5a1, Prdx2, Mtx2, Snrpb, Tob2, Lum, Rbpms,
Bpgm, Doc2g, Sdhd, Rnpep, Tmem80, Sec11a, Babam2, Cfap20, Stard7, Csrp1, Flna, Cox7a2l, Srsf3, Osbpl9, Cdc42, Mfap5, Cycs, Sparc, Ap2m1, Kansl2, Ddit4l, Adamtsl4, Atp5po, Amhr2, Adora3,
Sertad1, Immt, Iqsec2, Esd, Gstp1, Dennd5a, Vdac3, Pkig, Pttg1ip, Atp6v1c1, Rsl1d1, Mrps30, Nptxr, Polr2g, Psmb3, Calm3, Slc25a4, Selenof, Slc16a1, Cuta, Tcp1, Ybx3, Col1a1, Cisd1, Snw1,
Col6a3, Ssr2, Cstb, Id1, Tsc22d4, Cav1, Dus1l, Ptgis, Pmp22, Atp5f1c
